# EGR1 KO MOUSE GSE16974 CREEDSID GENE 553 UP

Organism: Mus musculus (genes given as human orthologs)
Source: ChEA3 benchmark signatures
Content: genes that go up after a single transcription factor is knocked out, knocked down or overexpressed (GEO study)

Genes (226):
GLMN, FAM53B, SAMD11, VBP1, NR1I4, ALDOC, CST3, RPGRIP1, NDUFB9, TMA7, MRFAP1, HACD3, RPL35A, WDR17, RPS4X, POLR2K, PDC, DMXL2, UFSP2, VTN, UQCRB, COX6B1, RPS11, RPS5, YPEL2,
NDUFA12, AKR1A1, CCDC24, FYCO1, GUCA1A, STARD4, RBP3, TCP1, PTP4A2, RTBDN, ANKRD33, EEF2, PPIA, SARAF, CDR2, DYRK2, EIF3E, KLF9, H2AC25, RPL36, PRPF8, NDUFS3, NCOA1, REEP6, CFAP36,
DCTN3, ATP5MK, CPLX4, RPS7, RPL9, CHMP2A, ARHGEF26, PHAX, RP1L1, UBC, SMIM13, FBXO9, FXYD6, FKBP3, SPC25, RPS17, PSMA4, RGS9BP, ACTG1, PRNP, RS1, ADAM9, GUCA1B, DBP, NDUFA8,
EPAS1, CPLX3, H3-3B, ACADM, MCTS1, UPF3A, VMP1, ROM1, BUD31, PACSIN2, RPL24, FSCN2, SAG, ESCO1, RRAGC, CYC1, IMPDH1, RPL23, PRKAB1, GLB1L2, GNGT1, TDRD7, GNG3, CDS1, GNAT1,
DDIT4, HPCAL1, RHO, SEC22B, PCNA, NDUFS1, ADCY1, RTN1, SNRPD2, DCTN1, VOPP1, H1-2, PFDN1, RPL22, RPL5, FAM162A, ARL3, CRB1, UNC13B, COPS4, SNX3, IFT43, UNC119, CALR, UQCRFS1,
ITM2C, SPARC, CNGA1, NACA, LPCAT1, EIF3F, PDE6D, MGARP, H2BC4, MAP4K3, PCMTD2, GDE1, ATP6AP1, MCFD2, TAOK3, WDR6, NDUFS8, PGAM1, RPL34, RAMAC, H2BC13, ZBTB22, HSPB6, HNRNPA0, DDB1,
KCNB1, PDE6B, NRL, SUMO2, RPL26, CCT5, PINK1, PLA2G7, AGGF1, PSMA2, IFT74, PFKL, RPL15, PTTG1, RPL4, NDUFA5, TKT, RPL18A, MBNL1, NR2E3, VLDLR, TAB3, RPL7A, NDUFS2, AHCYL1,
CLASP1, VCP, PROM1, NLK, MAK, STXBP1, ANKRD33B, SH3GL2, USP2, EGR1, NXNL2, RPS14, RPL7, CFL1, FAM3C, NDUFA13, MRPL22, POMP, ADD1, PIGQ, HK2, ABCA4, RAB7A, BNIP3, PPA2,
SCAMP1, FAM171B, GSTP1, CPT1A, TULP1, EGFLAM, DENND5A, TNFAIP3, SNRK, SLC4A10, UPF3B, OSBPL1A, C1QBP, ORMDL1, PDE6A, RAB28, MYLK, OPN1MW, LAMTOR1, SNHG8, NDUFV3, SLC16A6, SCG5, PGK1, NDRG3,
PPA1
